Organism: Homo sapiens
Source: Harmonizome dataset LINCS L1000 CMAP Signatures of Differentially Expressed Genes for Small Molecules
Set type: small molecule perturbation
Association: gene-small molecule associations by differential expression of gene following small molecule perturbation
Measurement: gene expression by L1000 assay

Increased expression (51):
1060P11.3, ADGRE5, AKR1C1, AKR1C2, AKR1C3, ATP5ME, CHRDL1, DBT, DDX3Y, DNAJB2, EIF1AY, FABP1, FABP4, FXYD1, HLA-C, HMGCS2, HPGD, IFITM1, IFITM2, IFITM3, ITGA6, ITM2C, KDM5D, LAPTM4B, LARS1,
LPL, LRRFIP1, LTB, LTBP3, MT1M, NMU, PF4, PRAME, PRKCB, RETREG1, RUBCNL, SEL1L3, SELENOP, SERPINE2, SLC26A2, SLC39A8, SPINK2, SRPX, SRRM2, SULT1C2, TMEM158, TNNC1, TPD52L1, TRA2A, TSPAN13,
ZNF451

Decreased expression (59):
- HSPA6 (heat shock protein family A (Hsp70) member 6)
- PIK3R3 (phosphoinositide-3-kinase regulatory subunit 3)
- NGDN (neuroguidin)
- ZNF22 (zinc finger protein 22)
- SOX4 (SRY-box transcription factor 4)
- ARHGEF3 (Rho guanine nucleotide exchange factor 3)
- S100A9 (S100 calcium binding protein A9)
- PROM1 (prominin 1)
- ISG20L2 (interferon stimulated exonuclease gene 20 like 2)
- TNFSF10 (TNF superfamily member 10)
- HILPDA (hypoxia inducible lipid droplet associated)
- ZMIZ1 (zinc finger MIZ-type containing 1)
- ENC1 (ectodermal-neural cortex 1)
- NET1 (neuroepithelial cell transforming 1)
- AURKA (aurora kinase A)
- TACSTD2 (tumor associated calcium signal transducer 2)
- CADM1 (cell adhesion molecule 1)
- BAMBI (BMP and activin membrane bound inhibitor)
- ZNF217 (zinc finger protein 217)
- XBP1 (X-box binding protein 1)
- CDC25A (cell division cycle 25A)
- RPP38 (ribonuclease P/MRP subunit p38)
- IER3 (immediate early response 3)
- MYC (MYC proto-oncogene, bHLH transcription factor)
- CLP1 (cleavage factor polyribonucleotide kinase subunit 1)
- ADO (2-aminoethanethiol dioxygenase)
- TRIB3 (tribbles pseudokinase 3)
- TBX3 (T-box transcription factor 3)
- KRT7 (keratin 7)
- ID2 (inhibitor of DNA binding 2)
- KAZN (kazrin, periplakin interacting protein)
- NRIP1 (nuclear receptor interacting protein 1)
- NFKBIA (NFKB inhibitor alpha)
- NFIB (nuclear factor I B)
- ARID4B (AT-rich interaction domain 4B)
- AUTS2 (activator of transcription and developmental regulator AUTS2)
- IER5 (immediate early response 5)
- FASTKD5 (FASTK mitochondrial RNA regulator 5)
- CDKN1B (cyclin dependent kinase inhibitor 1B)
- SMAD7 (SMAD family member 7)
- MAT2A (methionine adenosyltransferase 2A)
- FBXL14 (F-box and leucine rich repeat protein 14)
- SINHCAF (SIN3-HDAC complex associated factor)
- MIEF1 (mitochondrial elongation factor 1)
- DDIT4 (DNA damage inducible transcript 4)
- TIPARP (TCDD inducible poly(ADP-ribose) polymerase)
- HERPUD1 (homocysteine inducible ER protein with ubiquitin like domain 1)
- CANT1 (calcium activated nucleotidase 1)
- NUP62 (nucleoporin 62)
- CCR7 (C-C motif chemokine receptor 7)
- PLK2 (polo like kinase 2)
- KLK10 (kallikrein related peptidase 10)
- HES1 (hes family bHLH transcription factor 1)
- INHBB (inhibin subunit beta B)
- DNAJB1 (DnaJ heat shock protein family (Hsp40) member B1)
- IMP3 (IMP U3 small nucleolar ribonucleoprotein 3)
- ARL4A (ARF like GTPase 4A)
- SLC61A1 (solute carrier family 61 member 1)
- PALLD (palladin, cytoskeletal associated protein)

Set: BRD-K43389698_BMS-387032_SKBR3_3_h_1.11_um
